# LJP005 HA1E 24H-radicicol-0.12

Organism: Homo sapiens
Source: Enrichr library LINCS L1000 Chem Pert
Set type: genes differentially expressed after treatment with a drug or compound
Resource: https://clue.io/

Up-regulated or higher (53):
ADIRF ADRB2 ANPEP BIRC3 BMP2 CCL19 CCL2 CCL5 CD44 CD8A CLU CSF2RB CXCL13 EFEMP1 EIF5A FCER1A GDF15 HSPH1 ICAM1 IDO1 IL6 KCNK1 LAMP3 LHX2 LITAF
MME MMP9 MSRA MYBPC1 NAMPT NELL2 NFE2L3 NIBAN1 NQO1 P3H2 PRKCD PRR15L PTX3 RAC2 RELB RGS2 S100A10 SDC4 SLC2A6 SLC39A8 SPR STXBP1 TBC1D9 TCIM TFPI2
TMEM176B TNFRSF9 TXN

Down-regulated or lower (33):
- ALDH1A1 (aldehyde dehydrogenase 1 family member A1)
- MOK (MOK protein kinase)
- IGLL3P (immunoglobulin lambda like polypeptide 3, pseudogene)
- CPE (carboxypeptidase E)
- NPTX2 (neuronal pentraxin 2)
- MFAP5 (microfibril associated protein 5)
- MBNL2 (muscleblind like splicing regulator 2)
- MMP2 (matrix metallopeptidase 2)
- ADGRG6 (adhesion G protein-coupled receptor G6)
- TPD52L1 (TPD52 like 1)
- IGL (immunoglobulin lambda locus)
- DICER1 (dicer 1, ribonuclease III)
- LUM (lumican)
- MEIS1 (Meis homeobox 1)
- EAPP (E2F associated phosphoprotein)
- SPINK2 (serine peptidase inhibitor Kazal type 2)
- PEG10 (paternally expressed 10)
- UCHL1 (ubiquitin C-terminal hydrolase L1)
- STX7 (syntaxin 7)
- CADM1 (cell adhesion molecule 1)
- CALR (calreticulin)
- MGP (matrix Gla protein)
- BGN (biglycan)
- RGS5 (regulator of G protein signaling 5)
- IGFBP3 (insulin like growth factor binding protein 3)
- MN1 (MN1 proto-oncogene, transcriptional regulator)
- HLTF (helicase like transcription factor)
- BEX4 (brain expressed X-linked 4)
- TMT1A (thiol methyltransferase 1A)
- KRAS (KRas proto-oncogene, GTPase)
- WT1 (WT1 transcription factor)
- EPHA3 (EPH receptor A3)
- HOXA5 (homeobox A5)
